GSE236454,GSE236456 0 V 1 ANGIOTENSIN II MOUSE
Mus musculus, Enrichr library RummaGEO DrugPerturbations 2025

Study: GSE236454, GSE236456
Set type: genes differentially expressed after treatment with a drug or compound
Resource: https://rummageo.com/

Up-regulated or higher (1646):
Slc4a8, Hbegf, Zfp185, Arfgef3, Slc22a17, Llgl2, Gys1, Slc34a1, Mars1, Rasa4, Otog, Shkbp1, Krt36, Irx2, Slc26a11, Cux2, Gsc, Lelp1, Asap3, Clec2l, Tchh, Sema3b, Ints5, Slc35f2, Arc,
Fuca1, Map3k9, Ypel3, Crybg2, Gli1, Rilpl1, Zcwpw1, Kif26a, Dusp7, Msi2, Kndc1, Mmab, Macroh2a2, Tmem51, Ccdc33, Tmem39a, Casp7, Cog7, Psmc3ip, Entpd2, Nav2, Zswim5, Tlr5, Cyyr1, Lbx1,
Clstn2, Ift81, Eif4a3, Wnt7b, Mob3b, Gpr20, Igfbp6, Shisal1, Eepd1, Steap3, Inpp5e, Fabp3, Plat, Sdhaf1, Ccdc88c, Spire2, Clba1, Bcl2l11, Dcaf15, Npas1, Ly6e, Mpst, Btbd19, Tlcd3b, Mnmip1,
Stk4, F2rl1, Carhsp1, Trip6, Cbln2, Serinc2, Nags, Pitx1, Smpd3, Eno3, Pheta1, Plekha6, Tcf7, Atp5mc1, Sarm1, Katnal2, Col26a1, Pard6a, Spaca9, Ctnnbip1, Tbx1, Pck2, Srgap3, Cercam, Aldh4a1,
Slc4a11, Zfp42, Rfx2, Clstn3, Acad8, Nrk, Padi1, Usp39, Rogdi, Col9a2, Itga2b, Arhgap22, Inpp5b, Echdc2, Togaram2, Tmem205, Etfb, Celsr2, Mad1l1, Zscan10, Foxl1, Inafm2, DEFB125, Chrdl2, Ark2c,
Hoxc5, Aebp1, Rab27b, Clspn, Cyth2, Trpv1, Espn, Dnai4, Sh2b3, Arl2, Shroom1, Evpl, Tspan3, Abca9, Kcnk4, Alox5, Cd2bp2, Zfyve21, Nkx6-2, Stt3a, Gpr137, Erf, Rbm20, Sptb, Thy1,
Slc6a2, Manf, Tmed9, Tmem214, Abhd6, Osbpl3, Fgf2, Proser2, Ccnb2, Hunk, P2rx6, Slc12a9, Mlph, Fuca2, Prdm8, Nfu1, Kif6, Kank3, Mns1, Ndrg1, Pax7, Ripk4, 6430548M08Rik, Chmp6, Sh3bp4,
Dok7, Chd5, Tfcp2, Otub2, Rasgef1a, Plxnb1, Castor1, Mta2, Uncx, Reep6, Tcf3, Shpk, Kplce, Uhrf1, Ppp1r1b, Srl, Arl3, Ube2t, Myrip, Sgsm1, Tmx2, Slc35e1, Rnf225, Lcn8, Napa,
Ms4a13, Tdrd5, Dnajc30, Dok4, Foxd2, Samd12, Cldn15, Bdkrb2, Emp1, Zap70, Atg9b, Tedc1, Wnt11, Cfap92, Angel1, Tmem201, Aasdh, Tmprss12, Tead4, Rnd2, Dmkn, Znhit1, Lmnb2, Pik3r2, Alx4,
Grin2c, S100a5, Map4k1, Top3b, Rapgefl1, Gatd3a, Clic5, Slc39a13, Mims2, Mapkapk3, Ttc23, Plcg1, Rtn2, Pbx2, Iqcg, Mapk8ip2, Lmx1b, Kcnh3, Dnajb5, Galnt16, Cldn3, Marcksl1, Iscu, Fanca, Sap30bp,
Crabp2, Nkpd1, Muc5ac, Col6a1, Pithd1, Tmem270, Lss, Lrrc73, Emp3, Sult4a1, Mcidas, Hmgn2, Adgrl3, Azin2, Insm2, Traf4, Cdr2l, Cldn4, Plppr2, Hes2, Ppt2, Kifc3, Psapl1, Xxylt1, C1qtnf6,
Tmem94, G6pdx, Rad51d, Ttc38, Mapk8ip1, Tst, Bex3, Cacna2d3, Cdc42bpg, Wnt6, Dusp5, Arhgef19, Exoc3l2, Rnaseh2c, Nt5dc2, Sox10, Tbc1d10a, Abcf2, Nppc, Cnp, Bloc1s2, Trmt9b, Srm, Nptxr, Lamc3, Stag3,
Oplah, Flvcr2, Nkx1-1, Duox1, Dffb, Rcn3, Grb7, Hoxb9, Cuta, Atp6v0a2, Rpusd1, Gcat, Miip, Adgrb1, Pld5, Ddb2, Rapgef3, Smoc2, Jagn1, Krt12, Ankrd65, Acox3, Rps19bp1, Pear1, Tmem125,
R3hcc1, Mthfsd, Rassf7, Pitpnm3, Tut1, Slc6a19, Actn2, Scarb1, Hcn4, Ruvbl2, Ankrd39, Hrh1, Enho, Pim3, Rabl6, Kcng1, Doc2b, Cadm4, Tufm, Prss16, Hras, Gpank1, Cacnb1, Plcxd1, Ankrd35,
Cdk18, Grik5, Arhgef16, Lrfn3, Ppp1r36, Adss1, Slc66a3, Igll1, Hid1, Ttll1, Map3k21, Casz1, Eps8l2, Gpt2, Prss36, Tfr2, Optc, Ptp4a3, Tmed1, Rnf208, Ormdl3, Obscn, Iqgap3, Madd, Mycbpap,
Sppl2b, Rbpjl, Prom1, Pbk, Nkx2-9, Nat9, Ccdc163, Zswim4, Limk2, Tmem184a, Sstr2, Bdh1, Prrt1, Kcnc3, Cabp1, Thsd4, Src, Grin3b, Caskin2, Olfml3, Rsph6a, Tcf23, Dolpp1, Cgref1, Ilf3,
Hoxc6, Pdk2, Lpcat3, Slc16a3, Fgf22, Ak1, C1s1, Prss56, Gadd45b, Chst14, Meiosin, Dgka, Zfp768, Ret, Susd4, Nherf1, Phyhip, Rimklb, Zfp385a, Mboat7, Spcs2, Kyat1, Onecut1, Hook2, Dchs1,
Fam131a, Sdr42e2, Baiap2l2, Retsat, Tcf19, Gtf2h4, Wnt8a, Nol4l, Tpst1, Nipal4, Ddx59, Hivep3, Lmtk3, Rufy4, Ppil1, Tacr1, Tpd52l1, Bscl2, Upk3b, Foxn4, Clcn2, Draxin, B3gnt9, Tspan8, Prelp,
Spout1, Hmg20b, Ablim1, Slc13a5, Tead2, Spns3, Sh2b1, Cacng7, Gata2, Crb3, Grn, Eif3g, Acot11, Naga, Tmem40, Vnn1, Dpf3, Pkm, Crtap, Mecr, Ppp2r5d, Cpz, Adgrb2, Fam110d, Mutyh,
Sdc1, Atp13a5, St14, Tmub1, Scn1b, Hrob, Ssbp4, Traf7, Plch2, Duox2, Oaz2, Wnt10b, Lrrc38, Rfng, Mrgbp, Whrn, Prickle1, Dio3, Sox13, Spata13, Spata18, Pstpip1, Axin2, Rrad, Vwa1,
Cd164l2, Jdp2, Epop, Ulk1, Tk1, Gcdh, Arsi, Krt20, Sec14l5, Fam3b, Mylk3, Dusp15, Cdkn2d, Mpped1, Shisa8, Elapor1, Tbc1d8, Nkx6-1, Pacsin1, Itgb4, Dnm1, Hrh3, Tmem106c, Stc1, Adora1,
Cd300c, Drc7, Cibar2, Slc39a8, Usp21, Casp6, Eeig1, Spats2, Ufsp1, Csmd2, Trp73, Ap2a1, Lage3, Nr4a1, Asgr2, Eef1a2, Pfn4, Tcf15, Mxd3, Sned1, Cdcp1, Gli2, Gjb5, Pdgfb, Btg2,
Sowahb, P2rx7, Rdh5, Gdpd5, Synpo2l, Rcor2, Scn5a, Foxo1, Olfm2, Abcb9, Hnf4a, Camta1, Etv5, Crybg1, Ppan, Cbfa2t3, Fam219b, Scn3b, Sigirr, Cd24a, Ybx2, Tbx21, Adgrg1, Ccdc184, Tfap2c,
Gpr153, Gpr3, Amn, Smpdl3b, Cma1, Bcl2l12, Coa3, Tbc1d16, Proser3, Ppfia3, Gnal, Disp3, Tmc8, Cnga3, Fbxo44, Nphp4, Synm, Trim32, Hmcn2, Nelfe, Gabrr1, Hoxc9, Tor2a, Syt13, Sorcs2,
Zfpm1, Tigd5, Mdfi, Ezr, Krt7, Ifnlr1, Ptpru, Acap1, Camk2b, Ppm1m, Nudt22, Poc5, Acad11, Chchd5, Dnajb11, Sorbs3, Trappc3, Septin9, Hsf4, Zfp618, Lipe, Dhh, Pik3r3, Rprml, Dnajc4,
Ddx56, Psd2, Pebp1, Cyp2u1, Itih1, Slc22a14, Alkbh6, Kcnh2, Tpcn1, Lsp1, Syne3, Fcmr, Dynlt5, Cabp7, Tubg1, Avpi1, Mrpl34, Cacng8, Timp3, Ctxn1, Guk1, Mmp24, Atg101, Eno2, Rnf224,
Bcam, Pcyox1l, Syt12, Sstr3, Zyg11a, Tor4a, Mcm8, Scube3, Fibcd1, Mrpl4, Tmem9, Hr, Cnksr1, Trim16, Celf5, Vill, Acp6, Tob1, Abca7, Cacna2d2, B3gnt8, Alx3, Tpbg, Ank1, Naa80,
Acer3, Tnfaip8l1, Cln6, Zfp750, Fam43b, Abca1, N4bp3, Cyp46a1, Fzd10, Rfc2, Pdxk, Mmp15, Clu, Tlx3, Dusp14, Nfatc1, Asb16, Creb3l1, Kazald1, Ggta1, Galt, Mpv17l2, LTO1, Josd2, Slc1a1, Sytl1,
Podnl1, Tsen54, Cacng5, Catip, Sfi1, Prr5, Dglucy, Aspg, Efna2, IFI27L2, Plek2, Gpc2, Tdrkh, Ippk, Etv4, Cntfr, Loxl4, Ablim2, Inca1, Rara, Nrip3, Prkcz, Fkbp10, Cbs, Terb1,
Col6a3, Sp5, Grip1, Jag2, Gna15, Cxxc5, Spmip4, Misp, Spocd1, Ift54, Wrap53, Nme4, Faap20, Prmt5, Tfb1m, Clmn, Tmem218, Qpctl, Gprin1, Srcin1, Prickle3, Fancd2, Rpusd3, Tcfl5, C1qtnf5,
Ccl17, Slc37a1, Tle2, Ncln, Ecel1, Zfp462, Spint2, Pofut2, Haus1, Vbp1, Tnfrsf25, Cbx7, Drc12, Tbx10, Fam216a, Tle5, Lrrc3, Kifc2, Slc38a3, Itga3, Haus5, Bfsp2, Zbtb12, Tspan9, Cmc2,
Ldb1, Hemk1, Gtf2ird1, Pianp, Hspb6, Ndufa5, Sema4g, Olfm1, Tcp11, Ccnd3, Camk2n1, Ino80b, Egr4, Selenon, Ppargc1b, Hps4, Lfng, Krtcap2, Podn, Tmem250, Sema7a, Kirrel2, Ckb, Tmem151b, Aloxe3,
Agap1, Npy4r, Bin1, Scrn2, Smad3, Ppp2r2c, Gmppb, Dpf1, Tspan15, Six5, Trim11, Odf2, Itpr3, Phlda2, Ephb3, Lrrc45, Dtx3, ZNF688, Frmd8, Atp4a, Ddx43, Mettl26, Hdac6, Prr15l, Chst3,
Cacna1i, Tmcc3, Gprc5c, Slc26a6, Skic2, Alox12, Rpp25l, Adam15, St6galnac4, Rai2, Kcnk1, Slc2a8, Foxj1, Myh7b, Mgat5b, Itpk1, Efs, Unc45a, Hes6, Kiss1r, Epb41l1, Nbl1, Nectin1, Slc30a3, Camk2n2, Ryr1,
C1ql1, Barhl2, Fam131c, Tekt1, Tceal5, Mipep, Mybph, Hdac1, H2az2, Pop5, Prdm13, Sh3tc1, Phb2, Rhbdl2, Hcn2, Alpk2, Def6, Spata24, Cnih2, Bmp8a, Cacna1a, Mcm3ap, Asxl3, Cby1, Prr7,
Pycr1, Tmem35a, Efna1, Hoxd1, Abhd8, Nck2, Msh2, Osbpl7, Jaml, Bpifb4, Elfn1, Mrtfa, Sbsn, Acd, Crmp1, Bud23, CYP4F22, Foxh1, Dmrt3, Prss22, Pkp1, Nova2, Pierce1, Inka1, Pak6,
Nrbp2, Prdm16, Mrpl49, Pex11g, Lemd1, Sack1g, Aipl1, Flt3l, Fbxl12, Epn3, Socs5, Igf2, Cenpm, Zfp536, Acadvl, Shisal2b, Isyna1, Spc24, Cntnap2, Myo5c, Mbtd1, Plppr5, Mapk3, Eva1a, Ampd2,
Znrf4, Ky, Hoxc10, Zcchc24, Ccdc34, Ddn, Hs3st6, Tnfrsf12a, Tmem101, Ttc7b, Tctn1, Chst1, Arhgef10l, Pnpla6, Pkp3, Capn11, Akap8l, Acot8, Mypop, Fpgs, Grpel1, Neurl1a, Mmp11, Sh3bp1, Entpd6,
Cog6, H1f10, Ccne1, Fhl3, Atp2a3, Relt, Gpr55, Mical3, Col9a1, Prrt4, Mex3a, Rom1, Scube1, Myo18a, Pom121l2, Nfasc, Aatk, Mmp2, Pabir2, Slco2b1, Ermp1, Itm2c, Adgra1, Cish, Gal3st4,
Spc25, Fam222a, Ell3, Ngrn, Cdk2ap1, Gnb1l, Dbndd2, Smtnl1, H13, Aurkb, Csrp3, Cenpp, Fam89a, Crip3, Impa2, Cenpn, Artn, Mrps26, Pkn3, Nr1d1, Pcdh12, Tpra1, Rbm38, Rarg, Dgkz,
Lamb3, Gjb3, Dxo, Adissp, Myog, Tmem86a, Irx4, Tmem240, Pik3ip1, Cdh3, Kif17, Slco2a1, Fgfr3, Krt80, Nrtn, Arhgef4, Stx1a, Tacstd2, Wrap73, Cnnm1, Drc2, Odad1, Cela1, Jup, Pnpo,
Kcnq3, Iqank1, Kcnc4, Exog, Tafa5, ZNF362, Bcor, Dus1l, Klhdc8a, B4galnt2, Kcns3, Mmel1, Golga7b, Slc25a39, Unkl, Rbp2, Aqp3, Btbd2, Npr1, Lipg, Poll, Padi3, Lhx6, Txndc15, Metrn,
Efcab6, Hmx1, Hdac11, Coro2a, Dtd2, Csdc2, Ppdpf, Cep41, Wnt3a, Tgfbr2, Klf14, Insyn2a, Vipr1, Slc35a4, Bloc1s5, Krt15, Wnt7a, Srp72, Trp53i11, Hagh, Atp2b4, Plpbp, Dhrs3, Gpc1, Kcnn1,
Islr, Mfsd12, Dlk2, Apln, Hdgfl2, Nap1l2, Gne, R3hdm4, Tmigd1, Fah, Rab40c, Chrna5, Ltb4r2, Ogfod3, Tmprss2, Nog, Mtfp1, Dnajc9, Stard10, Ccnf, Shisa7, Fam43a, Gstz1, Gstt1, Ccnd1,
Krt19, Grik3, Snrpd2, Unc5a, Mtcl3, Gal3st1, Rab37, Dcaf4, Xirp1, Pinlyp, Svop, Tmem184b, Phldb3, Tgif2, Robo3, Pnkd, Aagab, Pax2, Rnf157, Gapdhs, Sdk2, Grm6, Rassf1, Baiap2, Klc3,
Plac1, Alg5, Prss53, Chtf18, Psca, Ccdc85b, Aldh1l1, Gjb4, Arhgap33, Mpp2, Epha8, Dagla, Lman1l, Tent5b, Mrps23, Plekhb2, Pglyrp2, CKMT1B, Nppb, Tfeb, Kdm2b, Rhbdl3, Unc119b, Plk1, Cdk5,
Card10, Cpne5, Shisa4, Slc22a2, Ankk1, Zbtb32, Kif22, Smpd1, Ogfod2, Rgl3, Lrrc4b, Smtn, Mxi1, Cacfd1, Frmpd2, Cbx1, Ncdn, Rbm17, Xab2, Mfap2, SERHL2, Rnf144b, Ceacam16, Fosb, Robo4,
Slc35e4, Neurl1b, Crip2, Polr2e, Hyal1, Atp13a2, Chac1, F11r, Septin3, Psrc1, Fndc10, Ank3, Tinagl1, Aff3, Cadm1, Rac3, Pde4a, Cntn2, Phgr1, Btrc, Insyn1, Rab11fip1, Sfrp2, Foxf1, Irf3,
Abcc8, Dpysl5, Vkorc1, Il25, Emc3, Pcolce, Cxcl14, Tmem179, Ca12, Fam53b, Ctnnal1, Rhod, Fstl3, Ptpn7, Igdcc3, Ppox, Prkaca, Wnt9b, Ung, Pou4f3, Adra2c, Ptpn3, Slx9, Pard6g, Mpg,
Tnfrsf18, Mrps7, Rbak, Pknox2, Usp53, Ripor3, Cdk5rap3, Ccdc13, Prdm9, Dscaml1, Hapln3, Sbk1, Phospho1, Smpx, Dok1, Aifm3, Taco1, Gmpr, Dgat2, Tmem132a, Tmie, Cgn, Cand2, Cnpy2, Zfp423,
Msh5, Bspry, Fchsd1, Gfer, Sdf2l1, Rps6kb2, Mtmr11, Rnf215, Aurkaip1, Dusp8, Cbarp, Polr1c, Rpp25, Tchp, Scara3, Bad, Ing4, Kcnj4, Man2b1, Palm3, Fam171a2, Ano9, Sh2b2, Reep2, Faim2,
Rad51, Xrcc2, Gtf2i, Wnt3, Hdgf, Gps2, Palm, Vtcn1, Abat, Mrm3, Rexo2, Ccdc159, Cilp2, Sgsm2, Colq, Tbxa2r, Slc29a4, Atpaf2, Unc13a, Cacna1g, Slc26a2, Vmac, Dtx1, Ndufv1, Cog4, Efna3,
Unc45b, Stk25, Rhbg, Bsg, Cenph, Lhx4, Tspo, Slc2a4, Podxl2, Sertad4, Fgd1, Fam234b, Ptprs, Cenpx, Sec14l2, Sorl1, Spata20, Cbln1, Wdr90, Tbc1d2, Etnk2, Celf4, Akr7a5, C1ql2, Dnajc6,
Sim2, Arpin, Pou4f1, Fbxo2, Cda, Cacna1b, Wnk4, Fermt1, Prdm11, Acox1, Rab44, Rab26, Klhl21, Atpaf1, Hoxd11, Ddx27, Efna4, Asic1, Dazap1, Matn4, Igfn1, Nccrp1, Plk5, Fhod3, Fcho1,
Dkk3, Snai3, Wnt4, Sh2d3c, Pou3f1, Lhx1, Opn4, Necab2, Ints11, Itga8, Rasal1, Or2c1, Nkx2-6, Clec4g, Eml3, Scn4b, Ppp1r3c, Smim12, Wnt10a, H2ax, Kcnk16, Timm17b, Mesp1, Klhdc7a, Chst8,
Pla2g2f, Slc12a8, Abhd14a, Ppp1r13l, Epo, Barx2, Mgarp, Ttyh2, Cfap184, Lifr, Ttll10, Mrpl14, Nhsl3, Plk3, S1pr2, Rab15, Phf7, Kcnj12, Chrm3, Xylb, Kif23, E2f2, Dzip1, Fam98a, Sptbn4,
Dnph1, Kctd1, Tesc, Amer2, P2rx5, Hck, Srpx, Cacna1h, Ephb4, Vps37b, Ankrd63, Rab13, Emx1, Ano1, Crhr2, Epha2, Syngap1, Chmp2a, Ssbp3, Skor1, Tppp3, Slc16a11, Prm1, Plppr3, Slc5a1,
Endov, Rrp1, Klhdc3, Tmeff1, Mrpl10, Tiam2, Nr4a3, Colec10, Fbxo17, Grhl2, Itpka, Ankrd13b, St3gal2, Pald1, Lsr, Prkcsh, Fbln1, Dmrtb1, Mesp2, Clca2, Shisa2, Khk, Xrcc1, Pnma8b, Cyp27a1,
Ccdc92, Liph, Usp2, Cmtm5, Prr5l, Slc25a10, Adcy5, Htra3, Entrep2, Asf1b, Mmp28, Megf6, Nptx1, Sulf2, Slit3, Polr3h, Hoxc13, Pdlim7, Thbs3, Fat2, Dmbx1, Col27a1, Tmem275, Gorasp1, Dcxr,
Nf2, Slc22a7, Cacnb3, Gsx1, Rsph4a, Apeh, Erfe, Spon2, Cxadr, Glb1l3, Dkkl1, Nrarp, Fam227a, Cbx4, Kdelr3, Rab27a, Abcg1, Plekhg6, Irx5, Htr6, Sec61a1, Mak, Tcerg1l, Vwa5b1, Tnnt3,
Foxo6, Pidd1, Spag5, Galnt14, Syngr3, Ankrd34b, Tmem88, Stac2, Als2cl, Lama5, Sox3, Mrpl28, Nrxn2, Arrdc2, Kcnip3, Hsd17b8, Nectin2, Bhlhe41, Cfap276, Psma1, Bmal1, Mrm1, Lzts3, Adam33, Med24,
Haus7, Dnajc22, Hoxc11, Pdrg1, Sack1a, Blacat1, Spsb1, Recql4, Zswim1, Cdh24, Higd1a, Cep85, Arhgef37, Tnxb, Rtkn, Kdm5b, Plekhg5, Tpgs1, Ulk3, Pex16, Slc25a20, Nubp2, Thtpa, Ptk7, Tprn,
Fbrsl1, Ppil4, Ankrd54, Mdk, Ndufs6, Wipf3, Ltb4r1, Gatd1, Hapln4, Osbpl10, Ccdc136, Iffo1, Ubash3b, Mgll, Bet1l, Pfkm, Lsm14b, Mapk13, Klhl25, Tjp3, Cited4, Ntmt1, Msi1, Tsc22d4, Hexd,
Slc35f3, Plcd3, Pcgf2, Hyal2, Cngb1, Daam2, Samd14, Plvap, Fam167a, Ipo8, Dgki, KIAA1755, Grhpr, Rasd1, Dnmt3b, Klc4, Tead3, Pm20d1, Rusc1, Map4k2, Ina, Ltbp3, Gale, Lhx5, Krt78,
Cdkn1c, Usp44, Vat1l, Ppp1r35, Dennd3, Pcyt2, Nlrx1, Rem2, Mafa, Gpn2, Sirt3, Esrrb, Pkmyt1, Kmt5c, Scx, Ksr2, Anp32a, Pdxp, Mfng, Map3k14, Acaa1a, Gabra3, Gng4, Sema3f, Csrnp2,
Nudt8, Ogdhl, Fbh1, Thop1, Dpcd, Fam186b, Acer2, Sh3glb2, Faxdc2, Xtbd1, Dennd6b, Ccdc85c, Dync2i2, Krt18, Ildr2, Sapcd1, Ralgds

Down-regulated or lower (1008):
Aak1, Abcc1, Abcc2, Abcc4, Abhd17c, Abhd5, Abi1, Abl2, Abracl, Actr2, Actr3, Adam9, Adcyap1r1, Adgra3, Adgrg6, Adh7, Adhfe1, Aff1, Aff4, Afg2a, Aggf1, Ago3, Agpat4, Agps, Ahctf1,
Ahr, Ahsa1, Aida, Akap13, Akip1, Akt3, Alg10, Amfr, Ampd3, Anapc1, Ank2, Ankfy1, Ankib1, Ankrd12, Ankrd28, Ankrd55, Antxr2, Anxa3, Anxa7, Ap3s1, Ap5m1, Apaf1, Apbb1ip, Appbp2, Appl1,
Arfgef1, Arhgap12, Arhgap17, Arhgap20, Arhgap31, Arhgap42, Arhgap6, Arhgef12, Arhgef5, Arhgef6, Arid2, Arid5b, Arih1, Arih2, Arl8a, Armh3, Arpc2, Arpc5, Arrdc3, Art4, Asah1, Asb17, Asb5, Asxl2, Ate1,
Atf6, Atg7, Atic, Atosa, Atp1a1, Atp1b3, Atp2a2, Atp2c1, Atp6ap2, Atp6v0a1, Atp6v1a, Atp6v1b2, Atp6v1h, Atp7b, Atp8b1, Atp9b, Atrx, Atxn7, Azin1, B3gnt2, B4galt1, Bag1, Bag2, Bag3, Baz2b,
Bcas2, Bcl2, Bcl2l13, Bclaf1, Bdnf, Bdp1, Bend4, Bend6, Bicd1, Bicd2, Bicral, Blmh, Bltp1, Bltp2, Blvrb, Bmp2k, Bmper, Bmpr1b, Bpnt2, Brd10, Brip1, Btaf1, Btbd7, Bzw1, C1galt1,
C1qtnf7, C2cd4c, Ca6, Cachd1, Cacna2d1, Cacybp, Calm1, Calr3, Camk2d, Capza2, Carnmt1, Cask, Cast, Cbfb, Cbl, Cblb, Cbr3, Cbx5, Ccdc117, Ccdc181, Ccdc71l, Ccdc82, Ccdc85a, Ccdc88a, Ccdc93,
Ccl25, Ccnh, Ccnt1, Ccnyl1, Ccser2, Cct5, Cct7, Cct8, Cd55, Cdc42se2, Cdc50a, Cdk14, Cdr2, Cdv3, Celf1, Celf2, Cep170, Cep350, Cept1, Cers5, Cers6, Cfh, Cflar, Chchd2, Chd1,
Chd2, Chn1, Chp1, Chst11, Chsy1, Cilk1, Cisd2, Clasp2, Cldn11, Cldn12, Cldnd1, Cln8, Clstn1, Cltc, Cndp2, CNTNAP5, Cobl, Cobll1, Col3a1, Col8a1, Colec12, Cox7b, Cp, Cpeb1, Cpeb2,
Cpq, Cpt1a, Crct1, Creg1, Crem, Cryab, Crybg3, Cs, Csgalnact1, Csmd3, Cstb, Cstf3, Ctbp2, Ctdp1, Ctsc, Ctsk, Ctsl, Cux1, Cyb5a, Cyb5b, Cyfip1, Cyp1a1, Ahrr, Cyp1b1, Cystm1, Cyth3,
Dapp1, Dbndd1, Dcaf12, Dcbld2, Dclk1, Dcp1a, Ddi2, Ddx21, Ddx3x, Ddx46, Dennd1a, Dhx33, Diaph1, Diaph2, Dip2a, Dipk1a, Dkk2, Dlst, Dmd, Dmxl2, Dnaaf9, Dnaja1, Dnajb1, Dnajb4, Dnajc13,
Dnajc5, Dnase1l1, Dock11, Dock5, Dock7, Dph3, Dpp8, Dpysl3, Dram2, Dst, Dtna, Dusp10, Dusp18, Dusp3, Dync1i2, Dync2h1, E2f6, Ecpas, Eda2r, Edem3, Ednrb, Eea1, Eef1g, Eeig2, Efcab14,
Efr3a, Efr3b, Eid1, Eid3, EIF2S3, Eif4enif1, Eif5, Elf4, Elmo1, Eml4, Emp2, Enah, Enc1, Enpp1, Epb41l3, Epg5, Epgn, Epm2a, Erbin, Erlin1, Ero1a, Esd, Esm1, Esyt2, Etfbkmt,
Evi5, Exo5, Exoc5, Fabp4, Fam110c, Fam111a, Fam13a, Fam149a, Fam168a, Fam171a1, Fam91a1, Far1, Far2, Fbxl5, Fbxo30, Fbxw10, Fcho2, Fem1b, Fem1c, Fetub, Fgd3, Fgd4, Fgl2, Fhl1, Filip1l,
Fkbp1a, Flt1, Fmo2, Fmr1, Fnbp1, Fndc1, Fndc3a, Fnip2, Focad, Foxc1, Foxg1, Foxj3, Foxp2, Frmd4b, Frrs1, Frzb, Fsd1l, Fstl1, FTL, Fubp1, Rufy3, Gabarapl1, Gadd45a, Galnt1, Garre1,
Gas1, Gatad1, Gbe1, Gclc, Gclm, Gcnt4, Gdnf, Gemin5, Gfod1, Gfpt2, Gjd3, Glce, Glis3, Glt8d2, Gna13, Gng12, Gnl3l, Gnrh1, Golim4, Golm2, Gpam, Gpatch4, Gpc6, Gpr137b, Gpr156,
Gpr176, Gramd1c, Grb10, Grip2, Gsk3b, Gsn, Gtf2h1, Gucy1b1, Gsr, Havcr2, Hcn1, Hdgfl3, Heatr1, Heatr3, Heatr5a, Hebp2, Hdc, Hectd1, Heph, Herc3, Herpud2, Hgsnat, Hibadh, Hipk3, Hmox1,
Hnrnpa3, Hnrnpu, Hook3, Hs2st1, Hsd11b1, Hsf2, Hsp90aa1, Hsp90ab1, Hspa1a, Hspa4, Hspa4l, Hspa8, Hspd1, Hspe1, Hsph1, Htra1, Hus1, Huwe1, Hvcn1, Hycc1, Iars1, Ica1l, Ier5, Ifngr1, Ifrd1,
Igf2bp2, Igsf3, Ikbkg, Il31ra, Il6st, Impact, Ing3, Ing5, Ino80, Ino80c, Inpp4b, Ints13, Ints6, Ints6l, Invs, Ip6k3, Ipo7, Iqgap1, Irak1bp1, Irak2, Itga4, Itga9, Itgav, Itgb1, Itgbl1,
Itpr2, Itpripl1, Itsn2, Ivns1abp, Jade3, Jak1, Jam2, Jcad, Jph1, Kansl2, Kat14, Kat2b, Kat7, Katnbl1, Kbtbd2, Kcna5, Kcne4, Kcnj15, Kdm2a, Kif21a, Kif2a, Kitl, Klf12, Klf2, Klf6,
Klhl5, Klhl6, Klk8, Kmt5a, Kpna4, Kremen1, Krt9, L3mbtl1, L3mbtl3, Lamtor3, Lancl3, Lap3, Larp4, Layn, Lcor, Lims1, Lman2, Lnpep, Lox, Lpcat1, Lpgat1, Lrrc1, Lrrc27, Lrrc8b, Lrrfip2,
Lrrk2, Lsm14a, Lst1, Luc7l, Luzp1, Lyn, Lyst, Macir, Mamld1, Man1a2, Man2a1, Maoa, Maob, Map3k8, Map7d2, Mapk1, Mapk6, Mast2, Mat2a, Matn2, Mbnl1, Mcc, Mcm6, Mcmbp, Mecom,
Mecp2, Med1, Med14, Megf9, Meis1, Metap1, Metap1d, Mfap3l, Mfsd11, Mfsd6, Mga, Mgam, Mgst1, Mims1, Mindy1, Mip, Mmp27, Mocos, Mpp4, Mr1, Mrpl48, Mms19, Msc, Msh4, Msn, Mthfd1l,
Mthfd2l, Mtmr9, Mtpn, Mvb12b, Mybbp1a, Mycbp2, Myo1d, Myo5a, Myo9a, N4bp1, Naa50, Naaladl2, Nap1l5, Nat10, Nav3, Nbn, Nckap1, Nefl, Nefm, Neil2, Nek7, Nfil3, Ninl, Nktr, Nln,
Noc3l, Nolc1, Nop14, Npc1, Npm1, Npnt, Nqo1, Nqo2, Nr1d2, Nrcam, Nrdc, Nrip1, Nsmaf, Ntn4, Nudcd3, Nudt1, Nufip2, Nup153, Nup54, Nus1, Nvl, Ocrl, Oga, Ogn, Ogt,
Olfml2b, Or51e2, Osgin1, Otud6b, Pals2, Pappa, Pard3, Parp8, Patl1, Paxbp1, Pbrm1, Pbx1, Pcdh11x, Pcdh19, Pcdh7, Pcf11, Pcolce2, Pcyt1a, Pde1a, Pde3a, Pdgfc, Pdlim5, Peak1, Pex13, Pgd,
Pgk1, Pgm1, Phc3, Phf8, Phlpp2, Phtf2, Pi4ka, Picalm, Pkd1l3, Pla2r1, Plcxd2, Plk2, Plod2, Plpp2, Plscr4, Plxdc2, Pno1, Pogk, Poglut3, Pole4, Polg, Polh, Popdc3, Postn, Ppig,
Ppp1r10, Ppp1r12b, Ppp1r3a, Ppp1r9a, Ppp4r1, Prdm2, Prdx1, Prdx3, Prdx4, Prdx5, Prkacb, Prkar2a, Prkar2b, Prkd1, Pkd2, Prkd3, Prkg2, Prkx, Procr, Pros1, Prpf3, Prpf39, Prrc2c, Prrg3, Prrx1,
Psd3, Psmd1, Psmd5, Psme4, Ptbp3, Ptger4, Ptgr3, Ptpn12, Ptpn9, Ptprc, Ptprd, Pum3, Purb, Pwp2, Pygb, Pygm, Qki, Rab10, Rab32, Rab3gap2, Rabep1, Ralgapb, Ranbp2, Rapgef2, Rapgef5,
Rapgef6, Raph1, Rasa1, Rasal2, Rbbp6, Rbbp7, Rbm19, Rbm25, Rbm33, Rbms1, Rc3h1, Rcn1, Rdx, Reps1, Resf1, Rftn1, Rfx7, Rgmb, Rhoj, Rictor, Rlf, Rmc1, Rnf11, Rnf115, Rnf149,
Rnf150, Rnf217, Rnf6, Rock2, Rpa1, Rpl34, Rprd2, Rps23, Rps27a, Rps6ka3, Rps9, Rragc, Rsu1, Rubcn, Runx2, Sap18, Sash1, Sbf2, Sbno1, Scaf11, Scarb2, Sdad1, Sdc2, Sdcbp, Sec24b,
Sem1, Sema3a, Sema3c, Sema3d, Serbp1, Serpinf1, Serpini1, Sfmbt1, Sgk1, Sh3bgrl, Shmt1, Shoc2, Sik2, Sike1, Sin3b, Slc10a1, Slc12a6, Slc16a10, Slc18a1, Slc19a2, Slc20a2, Slc22a13, Slc22a3, Gda, Slc25a18,
Slc25a40, Slc25a43, Slc25a51, Slc26a1, Slc2a13, Slc30a4, Slc35f5, Slc35f6, Slc39a10, Slc39a6, Slc40a1, Slc43a3, Slc49a4, Slc6a4, Slc7a11, Slc7a1, Slf2, Slit2, Sltm, Smad2, Smap1, Smarcc1, Smg1, Smim30, Smurf2,
Smyd3, Smyd4, Snap29, Sntg1, Snx18, Snx3, Snx5, Socs6, Son, Sorbs2, Xdh, Sox17, Sp1, Spaca6, Specc1, Spg21, Spire1, Spns1, Spon1, Spop, Spry2, Sptlc2, Spty2d1, Sqstm1, Srpk1,
Srpx2, Srsf11, Srsf7, Srxn1, Ssh2, St13, St3gal1, Star, Stat6, Stbd1, Steap2, Steep1, Stim1, Stk17b, Rp2, Stox2, Strn, Strn3, Stxbp5, Stxbp6, Styxl2, Sumo3, Sun5, Swap70, Syncrip,
Synrg, Taldo1, Taok1, Tardbp, Tasp1, Tatdn2, Tbc1d1, Tbc1d23, Tbc1d9, Tbcel, Tbk1, Tbpl1, Tbx18, Me1, Tcf7l2, Tent2, Tent4b, Tfec, Tfrc, Tgfbr1, Thap12, Thsd7a, Thumpd1, Tigd2, Tiparp,
Tle4, Tll1, Tlr4, Tm6sf1, Tmem108, Tmem131, Tmem135, Tmem183a, Tmem236, Tmem38b, Tmem62, Tmem71, Tmem74, Tmpo, Tmsb10, Tmsb4x, Tnfaip1, Tnfrsf11b, Tnni3k, Tnpo1, Tnpo3, Tomm5, Topors, Tpm3, Tpr,
Tra2b, Trak2, Trib1, Trim33, Trmt10a, Trpc6, Trps1, Tsg101, Tshz1, Tslp, Tspan12, Tspan5, Ttc17, Ttc27, Ttll4, Ttll7, Ttn, Tubb2a, Txn1, Txndc17, Txndc5, Txnrd1, Ubap1, Ube2d3, Ube2j1,
Ubr1, Ubtd1, Ubxn2a, Ubxn4, Ubxn8, Uchl1, Ugp2, Uhmk1, Uso1, Usp12, Usp24, Usp32, Usp34, Usp45, Usp47, Usp48, Usp53, Utp14a, Utp20, Utp23, Utp25, Vamp4, Vcan, Vcp, Vdac3,
Vegfc, Vgll3, Vmp1, Vps13a, Vps26a, Vps50, Vps54, Vrk1, WASHC2C, Washc5, Wdfy2, Wdr12, Wdr36, Wdr44, Wdr77, Xiap, Xpo4, Xpot, Xpr1, Ybx3, Ypel5, Ythdc1, Ywhag, Zbed4, Zbtb10,
Zbtb2, Zbtb20, Zbtb35, Zbtb43, Zbtb5, Zc3h12c, Zc3hav1l, Zcchc10, Zcchc2, Zcchc9, Zdhhc17, Zdhhc20, Zdhhc3, Zeb2, Zfand5, Zfc3h1, Zfp445, Zfp451, Zfp608, Zfp800, Zfyve9, Zkscan8, Zmat3, Zmpste24, Zmynd11,
Znrf2, Zranb2, Zwint, Zxdc, Zzef1, Zzz3
